Gene list: 16-phenyltetranorprostaglandin E2-7509
Species: Homo sapiens
Database: Harmonizome dataset CMAP Signatures of Differentially Expressed Genes for Small Molecules
Set type: small molecule perturbation
Association: gene-small molecule associations by differential expression of gene following small molecule perturbation
Measurement: gene expression by microarray

Increased expression (99):
ABCG2, AFF1, AMDHD2, APPBP2, AQP3, ARHGEF16, ARPIN, BAHCC1, C6orf47, CCNO, CD24, CD55, CDIP1, CELSR2, CEMIP, CROCC, CSNK1E, CTSZ, DAPP1, DHRS9, DMBT1, DMTN, DNAJB12, DNAJC28, DST,
EEF1D, ENTPD5, ERN2, FA2H, FAM13A, FNDC3A, GPATCH3, GPRC5A, HSPG2, IFT54, IL33R, INKA2, ISG20, KDM8, KLF13, KRT17, LPCAT4, LPP, LRRC23, LRRN2, LYPD3, MAP2K7, MAP7, MBD5, MECP2,
MED25, MOCS1, MRPS12, MYL4, MYO9B, NHERF2, NPFFR1, OAS1, OASL, OSBPL10, PARP3, PDE8B, PDGFRA, PIDD1, PKNOX1, POU5F1B, PTGER1, PTGES, PTHLH, RAB3B, RAB3IL1, RANBP1, RANBP3, RAPGEF5, REX1BD,
RMND5B, RPLP2, RUNX3, S100P, SCARB2, SMG6, SMG7, SMPD2, STAC, STC1, STUM, SYT17, TADA2A, TBC1D30, TBCD, TMEM53, TPMT, UBQLN4, UNC5B, VASH1, VIPR2, WSB1, XYLT2, ZNF862

Decreased expression (100):
- TOGARAM1 (TOG array regulator of axonemal microtubules 1)
- SCRN3 (secernin 3)
- TMEM230 (transmembrane protein 230)
- GRPR (gastrin releasing peptide receptor)
- LMNB1 (lamin B1)
- DPYD (dihydropyrimidine dehydrogenase)
- ANKRA2 (ankyrin repeat family A member 2)
- LCP1 (lymphocyte cytosolic protein 1)
- SGCE (sarcoglycan epsilon)
- RGS20 (regulator of G protein signaling 20)
- RRS1 (regulator of ribosome synthesis 1)
- MBIP (MAP3K12 binding inhibitory protein 1)
- PSMD10 (proteasome 26S subunit, non-ATPase 10)
- TANC2 (tetratricopeptide repeat, ankyrin repeat and coiled-coil containing 2)
- IFI6 (interferon alpha inducible protein 6)
- FZD3 (frizzled class receptor 3)
- MINDY3 (MINDY lysine 48 deubiquitinase 3)
- GALT (galactose-1-phosphate uridylyltransferase)
- KIF1B (kinesin family member 1B)
- CD302 (CD302 molecule)
- NCAPG2 (non-SMC condensin II complex subunit G2)
- YIPF5 (Yip1 domain family member 5)
- PRPF38B (pre-mRNA processing factor 38B)
- SCAI (suppressor of cancer cell invasion)
- FZD6 (frizzled class receptor 6)
- LRIG2 (leucine rich repeats and immunoglobulin like domains 2)
- GTF3C5 (general transcription factor IIIC subunit 5)
- ABTB2 (ankyrin repeat and BTB domain containing 2)
- MED4 (mediator complex subunit 4)
- MED17 (mediator complex subunit 17)
- ADAMTSL3 (ADAMTS like 3)
- AMIGO2 (adhesion molecule with Ig like domain 2)
- DMXL1 (Dmx like 1)
- TRAF6 (TNF receptor associated factor 6)
- TMEM242 (transmembrane protein 242)
- CCN2 (cellular communication network factor 2)
- CAND2 (cullin associated and neddylation dissociated 2 (putative))
- ZNF124 (zinc finger protein 124)
- PCOTH (prostate and testis expressed opposite C1QTNF9B and MIPEP)
- WNT7A (Wnt family member 7A)
- CLDND1 (claudin domain containing 1)
- TBL1XR1 (TBL1X/Y related 1)
- GTF2H2B (general transcription factor IIH subunit 2B (pseudogene))
- ZFAND1 (zinc finger AN1-type containing 1)
- NEDD4 (NEDD4 E3 ubiquitin protein ligase)
- CBX4 (chromobox 4)
- MYOZ3 (myozenin 3)
- ASAP1 (ArfGAP with SH3 domain, ankyrin repeat and PH domain 1)
- KCNS1 (potassium voltage-gated channel modifier subfamily S member 1)
- SELENOT (selenoprotein T)
- PSAT1 (phosphoserine aminotransferase 1)
- CRYZ (crystallin zeta)
- PPCS (phosphopantothenoylcysteine synthetase)
- MAP4K3 (mitogen-activated protein kinase kinase kinase kinase 3)
- KCTD3 (potassium channel tetramerization domain containing 3)
- DNAJA2 (DnaJ heat shock protein family (Hsp40) member A2)
- ARMCX5 (armadillo repeat containing X-linked 5)
- C3orf52 (chromosome 3 open reading frame 52)
- RCOR3 (REST corepressor 3)
- CNN3 (calponin 3)
- ANAPC10 (anaphase promoting complex subunit 10)
- LINC00260 (long independently transcribed non-coding RNA 260)
- AIDA (axin interactor, dorsalization associated)
- YPEL1 (yippee like 1)
- ACVR1 (activin A receptor type 1)
- CARD8 (caspase recruitment domain family member 8)
- ITGA2 (integrin subunit alpha 2)
- VPS54 (VPS54 subunit of GARP complex)
- ZBTB10 (zinc finger and BTB domain containing 10)
- CHRNA5 (cholinergic receptor nicotinic alpha 5 subunit)
- F8 (coagulation factor VIII)
- NAP1L3 (nucleosome assembly protein 1 like 3)
- WDR37 (WD repeat domain 37)
- ZDHHC13 (zDHHC palmitoyltransferase 13)
- PRR16 (proline rich 16)
- NHLRC2 (NHL repeat containing 2)
- PIK3CA (phosphatidylinositol-4,5-bisphosphate 3-kinase catalytic subunit alpha)
- FBXO5 (F-box protein 5)
- SERPINI1 (serpin family I member 1)
- CASD1 (CAS1 domain sialic acid O acetyltransferase 1)
- PRKAB2 (protein kinase AMP-activated non-catalytic subunit beta 2)
- VPS35L (VPS35 endosomal protein sorting factor like)
- L2HGDH (L-2-hydroxyglutarate dehydrogenase)
- RAI14 (retinoic acid induced 14)
- SGMS1 (sphingomyelin synthase 1)
- MCUB (mitochondrial calcium uniporter dominant negative subunit beta)
- P3H2 (prolyl 3-hydroxylase 2)
- PCMTD2 (protein-L-isoaspartate (D-aspartate) O-methyltransferase domain containing 2)
- RP2 (RP2 activator of ARL3 GTPase)
- SEC24B (SEC24 homolog B, COPII component)
- TM2D3 (TM2 domain containing 3)
- EXOC5 (exocyst complex component 5)
- TAF1A (TATA-box binding protein associated factor, RNA polymerase I subunit A)
- BCL11B (BCL11 transcription factor B)
- TRMT1L (tRNA methyltransferase 1L)
- HDAC7 (histone deacetylase 7)
- PLEKHF2 (pleckstrin homology and FYVE domain containing 2)
- KRT75 (keratin 75)
- TMC5 (transmembrane channel like 5)
- INSIG2 (insulin induced gene 2)
